Organism: Homo sapiens
Source: Enrichr library LINCS L1000 Chem Pert
Set type: genes differentially expressed after treatment with a drug or compound
Resource: https://clue.io/

Up-regulated or higher (75):
- RASGRP2 (RAS guanyl releasing protein 2)
- APEH (acylaminoacyl-peptide hydrolase)
- INHBE (inhibin subunit beta E)
- ADCYAP1 (adenylate cyclase activating polypeptide 1)
- IL16 (interleukin 16)
- CDK13 (cyclin dependent kinase 13)
- CCL18 (C-C motif chemokine ligand 18)
- GNAO1 (G protein subunit alpha o1)
- RBM15B (RNA binding motif protein 15B)
- HAB1
- GYS1 (glycogen synthase 1)
- AMACR (alpha-methylacyl-CoA racemase)
- ATXN7L1 (ataxin 7 like 1)
- AAGAB (alpha and gamma adaptin binding protein)
- PPP1CA (protein phosphatase 1 catalytic subunit alpha)
- MISP (mitotic spindle positioning)
- ECD (ecdysoneless cell cycle regulator)
- DVL2 (dishevelled segment polarity protein 2)
- EIF5A (eukaryotic translation initiation factor 5A)
- BTF3P11 (basic transcription factor 3 pseudogene 11)
- CA4 (carbonic anhydrase 4)
- PRY (PTPN13 like Y-linked)
- HTR2C (5-hydroxytryptamine receptor 2C)
- GATA1 (GATA binding protein 1)
- DPF2 (double PHD fingers 2)
- FOXC2 (forkhead box C2)
- ETNK1 (ethanolamine kinase 1)
- KHDRBS3 (KH RNA binding domain containing, signal transduction associated 3)
- BEX4 (brain expressed X-linked 4)
- C2CD5 (C2 calcium dependent domain containing 5)
- SNCA (synuclein alpha)
- TRIM13 (tripartite motif containing 13)
- CD47 (CD47 molecule)
- HBB (hemoglobin subunit beta)
- ALX3 (ALX homeobox 3)
- CLCNKB (chloride voltage-gated channel Kb)
- HTR3A (5-hydroxytryptamine receptor 3A)
- PSEN1 (presenilin 1)
- ALG12 (ALG12 alpha-1,6-mannosyltransferase)
- CYP2W1 (cytochrome P450 family 2 subfamily W member 1)
- CFH (complement factor H)
- PRAF2 (PRA1 domain family member 2)
- ARHGAP33 (Rho GTPase activating protein 33)
- ADSL (adenylosuccinate lyase)
- UBE2C (ubiquitin conjugating enzyme E2 C)
- CHRNG (cholinergic receptor nicotinic gamma subunit)
- PREPL (prolyl endopeptidase like)
- PPP2R5D (protein phosphatase 2 regulatory subunit B'delta)
- CD40 (CD40 molecule)
- FAM149B1 (family with sequence similarity 149 member B1)
- APOE (apolipoprotein E)
- ADH5 (alcohol dehydrogenase 5 (class III), chi polypeptide)
- HSD17B11 (hydroxysteroid 17-beta dehydrogenase 11)
- ITGA10 (integrin subunit alpha 10)
- CASP1 (caspase 1)
- CDH3 (cadherin 3)
- AP2S1 (adaptor related protein complex 2 subunit sigma 1)
- ZNF821 (zinc finger protein 821)
- PDE4DIP (phosphodiesterase 4D interacting protein)
- CLIP1 (CAP-Gly domain containing linker protein 1)
- DNAH9 (dynein axonemal heavy chain 9)
- ZNF83 (zinc finger protein 83)
- AK2 (adenylate kinase 2)
- TMEM50A (transmembrane protein 50A)
- PTMA (prothymosin alpha)
- ADRA1A (adrenoceptor alpha 1A)
- CDHR1 (cadherin related family member 1)
- GRID2 (glutamate ionotropic receptor delta type subunit 2)
- TBC1D1 (TBC1 domain family member 1)
- TAF4 (TATA-box binding protein associated factor 4)
- CTRB2 (chymotrypsinogen B2)
- KAT7 (lysine acetyltransferase 7)
- HDAC6 (histone deacetylase 6)
- ZNF813 (zinc finger protein 813)
- CENPS (centromere protein S)

Down-regulated or lower (23):
- ADRB2 (adrenoceptor beta 2)
- ALDOB (aldolase, fructose-bisphosphate B)
- ALOX5AP (arachidonate 5-lipoxygenase activating protein)
- ANKRD49 (ankyrin repeat domain 49)
- ATP5MG (ATP synthase membrane subunit g)
- BRAP (BRCA1 associated protein)
- CAPN1 (calpain 1)
- CCL22 (C-C motif chemokine ligand 22)
- CDKN2D (cyclin dependent kinase inhibitor 2D)
- CEP85 (centrosomal protein 85)
- CNIH1 (cornichon family member 1)
- DRAM1 (DNA damage regulated autophagy modulator 1)
- HADHA (hydroxyacyl-CoA dehydrogenase trifunctional multienzyme complex subunit alpha)
- HMBS (hydroxymethylbilane synthase)
- KLK13 (kallikrein related peptidase 13)
- NPR2 (natriuretic peptide receptor 2)
- PKLR (pyruvate kinase L/R)
- PSMB10 (proteasome 20S subunit beta 10)
- RFC5 (replication factor C subunit 5)
- RNH1 (ribonuclease/angiogenin inhibitor 1)
- TMCO1 (transmembrane and coiled-coil domains 1)
- XPNPEP1 (X-prolyl aminopeptidase 1)
- ZNF10 (zinc finger protein 10)

Set: CPC004 HA1E 6H-mitotane-10.0
